Organism: Homo sapiens
Source: Enrichr library LINCS L1000 Chem Pert
Set type: genes differentially expressed after treatment with a drug or compound
Resource: https://clue.io/

Up-regulated or higher (84):
- ADAM10 (ADAM metallopeptidase domain 10)
- ADIRF (adipogenesis regulatory factor)
- AKAP12 (A-kinase anchoring protein 12)
- AKR1B10 (aldo-keto reductase family 1 member B10)
- AKR1C1 (aldo-keto reductase family 1 member C1)
- AKR1C2 (aldo-keto reductase family 1 member C2)
- AKR1C3 (aldo-keto reductase family 1 member C3)
- AMIGO2 (adhesion molecule with Ig like domain 2)
- AP3S1 (adaptor related protein complex 3 subunit sigma 1)
- APOC1 (apolipoprotein C1)
- AQP3 (aquaporin 3 (Gill blood group))
- ARHGAP29 (Rho GTPase activating protein 29)
- ATP1B1 (ATPase Na+/K+ transporting subunit beta 1)
- BAG2 (BAG cochaperone 2)
- CAV1 (caveolin 1)
- CAV2 (caveolin 2)
- CCN1 (cellular communication network factor 1)
- CD24 (CD24 molecule)
- CD55 (CD55 molecule (Cromer blood group))
- CDKN1A (cyclin dependent kinase inhibitor 1A)
- CEACAM6 (CEA cell adhesion molecule 6)
- CEMIP (cell migration inducing hyaluronidase 1)
- CNN3 (calponin 3)
- COL1A1 (collagen type I alpha 1 chain)
- COMP (cartilage oligomeric matrix protein)
- CORO1A (coronin 1A)
- CSRP1 (cysteine and glycine rich protein 1)
- DYNLT3 (dynein light chain Tctex-type 3)
- EMX2 (empty spiracles homeobox 2)
- EPS8 (EGFR pathway substrate 8, signaling adaptor)
- EREG (epiregulin)
- EZR (ezrin)
- F2RL1 (F2R like trypsin receptor 1)
- F3 (coagulation factor III, tissue factor)
- FGF13 (fibroblast growth factor 13)
- GREM1 (gremlin 1, DAN family BMP antagonist)
- GSTA1 (glutathione S-transferase alpha 1)
- GSTA4 (glutathione S-transferase alpha 4)
- GULP1 (GULP PTB domain containing engulfment adaptor 1)
- H1-2 (H1.2 linker histone, cluster member)
- HBB (hemoglobin subunit beta)
- HMGB3 (high mobility group box 3)
- IFI27 (interferon alpha inducible protein 27)
- IFITM1 (interferon induced transmembrane protein 1)
- IGFBP5 (insulin like growth factor binding protein 5)
- INPP4B (inositol polyphosphate-4-phosphatase type II B)
- ISG15 (ISG15 ubiquitin like modifier)
- KCNMA1 (potassium calcium-activated channel subfamily M alpha 1)
- KRAS (KRas proto-oncogene, GTPase)
- LBH (LBH regulator of Wnt signaling pathway)
- LIPA (lipase A, lysosomal acid type)
- MALL (mal, T cell differentiation protein like)
- MMP1 (matrix metallopeptidase 1)
- MVP (major vault protein)
- OXSR1 (oxidative stress responsive kinase 1)
- PDLIM1 (PDZ and LIM domain 1)
- PEG10 (paternally expressed 10)
- PHLDA1 (pleckstrin homology like domain family A member 1)
- PLAAT4 (phospholipase A and acyltransferase 4)
- PLAU (plasminogen activator, urokinase)
- PLS1 (plastin 1)
- PLS3 (plastin 3)
- RBP1 (retinol binding protein 1)
- RGS2 (regulator of G protein signaling 2)
- S100A11 (S100 calcium binding protein A11)
- S100A2 (S100 calcium binding protein A2)
- S100A4 (S100 calcium binding protein A4)
- S100P (S100 calcium binding protein P)
- SCNN1A (sodium channel epithelial 1 subunit alpha)
- SERPINA5 (serpin family A member 5)
- SLC35A3 (solute carrier family 35 member A3)
- SNX7 (sorting nexin 7)
- SPON1 (spondin 1)
- SPP1 (secreted phosphoprotein 1)
- SST (somatostatin)
- SYT1 (synaptotagmin 1)
- THBD (thrombomodulin)
- TMEM47 (transmembrane protein 47)
- TNC (tenascin C)
- TPD52L1 (TPD52 like 1)
- UCP2 (uncoupling protein 2)
- UPK1B (uroplakin 1B)
- VAT1 (vesicle amine transport 1)
- WWTR1 (WW domain containing transcription regulator 1)

Down-regulated or lower (42):
- ADD3 (adducin 3)
- ADI1 (acireductone dioxygenase 1)
- ALDH5A1 (aldehyde dehydrogenase 5 family member A1)
- ANGPT1 (angiopoietin 1)
- ATF5 (activating transcription factor 5)
- AZGP1 (alpha-2-glycoprotein 1, zinc-binding)
- CCND2 (cyclin D2)
- CHGB (chromogranin B)
- EFEMP1 (EGF-like fibulin extracellular matrix protein 1)
- FCER1A (Fc epsilon receptor Ia)
- GABRP (gamma-aminobutyric acid type A receptor subunit pi)
- HSPA8 (heat shock protein family A (Hsp70) member 8)
- IGKC (immunoglobulin kappa constant)
- IGL (immunoglobulin lambda locus)
- ITGB1BP1 (integrin subunit beta 1 binding protein 1)
- JADE2 (jade family PHD finger 2)
- KCTD12 (potassium channel tetramerization domain containing 12)
- KRT14 (keratin 14)
- KRT5 (keratin 5)
- MAFF (MAF bZIP transcription factor F)
- MAGEA1 (MAGE family member A1)
- MREG (melanoregulin)
- NEFH (neurofilament heavy chain)
- NFKBIA (NFKB inhibitor alpha)
- NME4 (NME/NM23 nucleoside diphosphate kinase 4)
- NOL3 (nucleolar protein 3)
- NOTCH1 (notch receptor 1)
- OAT (ornithine aminotransferase)
- RARRES1 (retinoic acid receptor responder 1)
- RPL10 (ribosomal protein L10)
- SFRP1 (secreted frizzled related protein 1)
- SLC11A2 (solute carrier family 11 member 2)
- SLC5A3 (solute carrier family 5 member 3)
- SLC5A6 (solute carrier family 5 member 6)
- SPR (sepiapterin reductase)
- TARBP1 (tRNA guanosine 2 -O-methyltransferase TARBP1)
- TRIM29 (tripartite motif containing 29)
- UFC1 (ubiquitin-fold modifier conjugating enzyme 1)
- VDAC3 (voltage dependent anion channel 3)
- XIST (X inactive specific transcript)
- ZFP36L2 (ZFP36 like 2 zinc finger CCCH-type)
- ZMYND11 (zinc finger MYND-type containing 11)

Gene set: LJP008 A375 24H-vorinostat-3.33
